# TMEM82

Organism: Homo sapiens
Source: Harmonizome dataset LINCS L1000 CMAP CRISPR Knockout Consensus Signatures
Set type: gene perturbation
Association: gene-gene associations by differential expression of gene A following perturbation of gene B
Measurement: gene expression by L1000 assay

transmembrane protein 82 (NCBI Entrez Gene Database, 388595)

Increased expression (248):
LCN2, CYP1B1, OLFM4, PDZK1IP1, S100A9, JCHAIN, REG1A, TARP, TPSAB1, EPHB2, S100A12, BAMBI, PLBD1, CCL5, NIBAN1, CSTA, TM7SF2, FCN1, TFF3, IFI6, IL7R, CDC42EP3, MX1, DEGS1, REG3A,
FXYD2, ALOX5, FGR, ACP3, TRIB2, FGFR3, BIRC3, DPEP1, CRISPLD2, AOC1, GALC, CD8A, SMG7, SNX11, ZBTB18, REG1B, PPP3CA, PAK1, GPR137B, DCXR, SLC5A6, MDK, IDO1, GARS1, HLA-DOB,
IGFBP5, RNF43, PLXNB2, TCN1, DEFA6, CD86, DEFA4, KLK3, ITGAM, SLC7A8, CEACAM6, IL2RG, CD40, UBE2L6, HBD, APOBEC3G, ABCC4, IFITM1, NCF2, COCH, GDF15, CENPU, RCBTB2, SFN, CASP10,
EMP3, SLC44A4, C5AR1, ROBO1, GLUD1, CRYM, IFI35, ISG15, GMPR, DMBT1, PFKM, AKR7A2, CST7, XCL1, CNOT4, CRISP3, SERPINA1, CYBB, EIF2AK2, CYFIP2, DPYD, CAPN1, NEO1, SIDT2, IGFBP2,
KLRB1, VPS41, BPI, PPDPF, CUTA, KLK11, GREM1, AARS1, NOTCH3, ANXA4, MMP12, NEFH, AGRN, FCGR2B, TMEM106B, VCAN, IRF9, TADA2A, MAFB, PCP4, BLVRB, GLB1L2, WNT5B, PLD3, KLK1,
CD48, PFKL, MMP9, MAMLD1, RNF144A, PDE4A, CLC, IFI30, PF4, KLK2, ITK, ATP6V0D1, NKX3-1, NCF1C, RNASE6, DDIT4, SPON2, KAT2B, BSCL2, SMS, CD38, PSMB9, INTS1, SELENBP1, PCGF2,
BCL2L1, SYNGR3, CD4, BASP1, TMEM97, TNFRSF1B, ARG1, CFP, WARS1, CYP4F3, BCL2A1, TBCD, VNN2, MSRB1, LPAR6, DEFA5, OS9, GTPBP1, TGFB1, AKR7A3, ABCC5, HBB, DNMBP, SSBP3, NKG7,
FAM111A, FSCN1, SLC4A1, SRGN, MNDA, TRIM68, HCRT, PRKCA, P4HTM, FLOT2, SLC15A3, ACSL1, TTC38, FCER1G, TMC5, DHCR24, CREB3L1, PGLS, OSBPL8, ELF3, ARHGAP6, GRWD1, SLC37A4, ISYNA1, TUBB2A,
IL18RAP, VEGFA, RCAN1, MED15, SLC38A10, UROD, RAMP1, MGAM, PRAME, RNASE2, TNFRSF14, ZNF586, RNF187, GRN, TST, LST1, NUDT4, MPP1, CCL4, SUPV3L1, MAL, CD3E, SLC3A1, MARCHF8, TRPM4,
PRF1, PKM, MEPCE, GPNMB, CPNE7, H2AC25, PPP1R7, PRKAR2B, LGALS3, OAS2, BIN2, COL18A1, IFT27, ZNF580, ALDH4A1, LCP1, GAPDH, MYO1F, ACP5, TECR, TNFSF13B, FABP6, NFYC

Decreased expression (249):
FABP4, MAP7, FABP7, DHRS2, TRAM1, MYBPC1, KLF6, PROM1, KRT7, ABLIM1, ZBTB35, CA2, TIMP3, RGCC, HACD3, CRK, GNAS, GPM6B, ANOS1, FN1, FABP5, ASPH, PRNP, YIPF5, BAALC,
FHL1, RBMS1, SNX7, SLC39A6, TNNC1, SELENOT, SRSF1, MSX1, NNT, CP, CD34, DNAJA1, MTUS1, MCM2, CD164, ITGA6, HPGD, HEY1, EMP1, CPM, C3, EXOC5, SGCE, MRPS28, PUF60,
ACTA1, REEP1, CHI3L2, KHDRBS3, EIF5, TGFBR2, KRT23, TPM4, SLC38A1, PAM, ID1, TMEM230, RFTN1, SLC26A2, SCAMP1, ASAP1, LAMB3, SOWAHC, KLHL41, GPR37, TFDP1, IL6ST, LEPROT, CLEC2B, MRPS16,
SPRY1, LIMCH1, FBN2, UBR5, PMP2, SYNM, EFHD1, POSTN, CHI3L1, BTBD3, ZDHHC6, SLC25A32, TFRC, NCK1, MBL2, MAN2A1, FNDC3B, HSP90AA1, SLC2A5, MREG, HHEX, TM4SF1, TAF9B, NRCAM, HACD1,
IFNGR1, FRS2, LMAN1, GUSBP3, MFAP5, PRKD3, TMEM243, TCF4, DYNLL1, GRAMD2B, ABHD17B, SLC27A6, RAB1A, SLC1A3, CA3, PXDN, MRPS30, CRYAB, CCN2, PLP1, NNMT, SCGB2A1, TRPS1, ATAD2, TAF9,
E2F5, EIF2S3, PIEZO2, DCHS1, RNFT1, CYB5R2, ZMYND11, BEX4, SERPINB5, BCAT1, SOX11, SLC35G2, MYOZ2, TTN, CTSZ, NFIB, RPRD1A, PTPRE, MPZL2, PRDX1, COL8A1, HSD17B2, DDX21, RNF139, AKIRIN1,
LMO2, ME2, MEX3C, FGF9, EDN3, RETREG1, RBM39, PDE4DIP, TPM3, SELENOP, NPR3, SDC2, MMP2, ASCL1, ATP6V1C1, PKP2, IL13RA2, CD58, PTPRM, MLLT10, SRSF10, PCDH17, ENTREP1, TPD52, SRSF5,
SLC35E1, MRPL13, BEX1, A2M, MYL2, RET, PDLIM3, STOM, SYNC, OSBPL1A, TMEM70, TOX, CANX, SGK1, CYTL1, ZNF706, HECA, MYOT, PNN, TMOD3, FZD7, IPO7, USP13, ANGPT1, AMIGO2,
ANXA3, KRT14, KIF5B, INSR, ENY2, RIDA, CCL14, MYL1, EIF4G1, PTGER4, RGS13, CKS2, GPC3, BCAR3, MARCHF7, HIPK3, DTNA, EMP2, NPM1, SNX16, TMEM50B, YBX3, SCARB2, OSMR, PLPP2,
FAM107A, GAS1, SHB, IRAK1, MAOB, NFKBIA, CADM1, PEG10, MYO5C, BMP2, IFRD2, LUM, BHLHE41, SCAF11, SERPINA3, HSPE1, NOLC1, LRRC1, MYO1B, ID3, NFYA, SPIN1, SRPX, RGS5

Link: https://ncbi.nlm.nih.gov/gene/388595
